Organism: Homo sapiens
Source: Harmonizome dataset Carcinogenome Chemical Perturbation Carcinogenicity Signatures
Set type: small molecule perturbation
Association: gene-small molecule perturbation associations by differential expression of gene following small molecule perturbation
Measurement: gene expression by L1000 assay

Increased expression (256):
PRR15L EPHB2 TAC4 CHN1 INPP4B LCN2 C2CD2 DYNLT3 CDPF1 ADRB2 CCDC85B GSTZ1 JADE2 E2F2 MSRA STIMATE PPARG RPL39L CXCL2 CBR3 TXNRD1 PLP2 RFNG MLLT11 MEST
IKZF1 HERC6 HOXA10 LPAR2 KDM5A TRAK2 CBR1 NR1H2 CARMIL1 CSK CDCA4 FAM20B SHB KLF1 TGFBR2 LGR4 RRAGA REG1B GATA3 MAP7 TIAM1 CCP110 CSF2 CLCC1 HSD17B8
NUCB2 F7 CDC45 EVL KEL PLAGL1 CAPN1 ABCB6 CHAC1 REG1A SIRT3 CNTN2 ARHGEF40 FUT3 CEP57 GJB1 SPINK4 ABCD1 NASP CTSL TSPO2 OSGEPL1 POLD4 CXCL1 USH1C
DHRS1 UBXN2B INO80D PINK1 CTNNBIP1 MMP1 EPB42 PLSCR3 TMEM80 LRRC32 OSBP2 NMU NEUROD4 E2F1 CAVIN3 ZNF589 CD180 WNT2 CCR7 SRD5A2 NIPSNAP1 SLC22A14 CD40LG MCM3 IL3
CDKN1C GATA2 GYPB LOC122526780 GMDS FECH PDE7B DAAM2 ZCWPW1 EPHX2 GPR183 PPP1R26 SLC16A2 KYAT1 TBP ZBTB44 EPHA1 SMYD5 APOM RBKS RBM15B GDPD5 GDF9 FOXO4 FGF6
CLEC4M HYAL2 CYTIP DCAF4 DCUN1D4 PRKX KCNK1 KCNQ1 ICOS CSGALNACT1 ORAI3 INSL4 DACH1 CYP4F3 ELOVL6 IGF2 CDC34 RAB3A SMIM5 DEFA6 CEACAM4 FANCF GDF7 SLC6A3 MNS1
GABRA5 P2RX1 TMEM106B KTN1 MARCHF8 OLFM4 ALAS2 MVP IL7R TM9SF2 CLDN15 RHOG CNTRL CDH17 GPR171 UCP1 LGR5 SLCO1B3 ELAVL2 CD4 WIPI2 TECR MMP3 SERPINA6 TPSG1
REG3A PLAG1 VIL1 CD5 RPS6KA5 RASL12 ATAD5 PLCXD1 IL13 LTC4S PRSS3 COX16 HBZ BTNL3 RALGPS2 CYP21A2 PID1 EPHA3 OLA1 NPHS1 OTUB2 PRSS2 CD40 TAF1D DDB1
THSD7A RNASE4 ZMYM1 PLEC RASSF7 P2RX5 FOXF1 KLK8 BAZ2B GLI2 HTR1D GCDH TASL CEACAM1 CDX1 SLC6A9 METRN INPP1 SH3D19 CEACAM6 EIF4EBP1 PRDM14 CEACAM5 LIPC AHSP
PIM2 LILRA3 POM121L2 DMTN LEPROT MCF2 PAX2 ABHD4 WNT5B PITX1 ARL17B FAM110A GRM3 ITK CUX1 FXYD1 ERBB3 GCA RESF1 ENGASE ZBTB25 FOLR3 SLC17A3 CYP2A6 DEFA5
OAT LRRN3 VWA1 PEX5L IL5 RHCE

Decreased expression (167):
CCNB1 CASP7 CDC20 POLR2I ZW10 TCTN1 TLCD3A ADI1 RGS2 PLEKHJ1 CDK1 CD320 CNDP2 DNAJA3 LOC124907782 LSM6 LAGE3 LAP3 NCK1 FASTKD5 SLC35F2 ZNF274 HLA-DMA RFC2 TBCB
MELK NVL PRR7 SUV39H1 HERPUD1 TRIB3 NGRN TUBB6 CCNA2 CCNH RPS5 TRIP13 MYLK COX6B1 PLK1 ANKRD10 KIF4A AURKB PSMD8 SETD5 HSPA8 PLA2G15 LSM3 CASP3 STX12
SMN2 LIN37 CCDC59 PTTG1 BATF3 UBE2K PSRC1 CD58 RPS15 UTP18 MYBL2 ICAM3 CDKN2B HOMER1 STXBP2 RPS4X RPL23A FBXL12 RPS18 COX6A1 RPL12 RPL7A NFIL3 NUP85 TRIM25
YKT6 UBA2 MSX1 RPL41 FAM193A DDX47 ATG101 COG4 CDK5R1 TNIP2 GNAS LRFN3 BARD1 LSM14A GNL1 TPT1 RYR1 MANEA BIRC5 CAB39 RPLP0 NKX2-2 ARID5B RPS15A RPS10
RPS24 HAT1 RRAGD EIF4H CCNF TMEM33 NFKB2 CRYAB UBE3C UBE2C FAM174C LBR REEP5 TASOR2 RPLP1 CHI3L2 GFOD1 RALA NDC80 PTK7 GDI1 KIF18B TCEAL9 PEX26 PRPF4
TPX2 CNGA3 ATP6AP1 BUB1B RPP38 SMG8 NUP54 YBX3 AKAP8 RPL9 TFPT GHR ISOC1 RPP30 SPEG ITGB1BP1 CERS1 CCNA1 CEBPG MICALL1 NLRP2B HOXA5 BIRC2 PTPRZ1 HAUS3
TGFB3 RNF34 DENND1B CLTC RNF139 PTPN6 GFPT2 KIF14 APBA3 TSLIG3A GNAI2 KLF10 CCT5 RPS17 RPL32 SNRNP40 WDR7

Gene list: CRCGN008_HEPG2_24H:D01
tetrakis(hydroxymethyl)phosphonium sulfate 40.4 um perturbation at 24 h in HEPG2 (Carcinogenome)
